Set: Afatinib_NCI-H596
Species: Homo sapiens
Database: Harmonizome dataset Tahoe Therapeutics Tahoe 100M Perturbation Atlas
Description: Afatinib perturbation in NCI-H596 cell line (Tahoe Therapeutics)
Set type: drug perturbation
Association: gene-drug perturbation associations by differential expression of gene following drug perturbation
Measurement: gene expression by RNA-seq

Increased expression (100):
- ROBO2 (roundabout guidance receptor 2)
- PLOD2 (procollagen-lysine,2-oxoglutarate 5-dioxygenase 2)
- ROBO1 (roundabout guidance receptor 1)
- IMMP2L (inner mitochondrial membrane peptidase subunit 2)
- HSP90AA1 (heat shock protein 90 alpha family class A member 1)
- EFNA5 (ephrin A5)
- SERPINE2 (serpin family E member 2)
- EEF2 (eukaryotic translation elongation factor 2)
- APP (amyloid beta precursor protein)
- PTPRG (protein tyrosine phosphatase receptor type G)
- LOC102724023 (glutamine amidotransferase class 1 domain containing 3B)
- CTNNA1 (catenin alpha 1)
- LPP (LIM domain containing preferred translocation partner in lipoma)
- WNK1 (WNK lysine deficient protein kinase 1)
- COPA (coat protein complex I subunit alpha)
- MSI2 (musashi RNA binding protein 2)
- GPC6 (glypican 6)
- AKAP9 (A-kinase anchoring protein 9)
- YWHAG (tyrosine 3-monooxygenase/tryptophan 5-monooxygenase activation protein gamma)
- FTL (ferritin light chain)
- HSPD1 (heat shock protein family D (Hsp60) member 1)
- RERE (arginine-glutamic acid dipeptide repeats)
- OXR1 (oxidation resistance 1)
- DST (dystonin)
- IGF2BP2 (insulin like growth factor 2 mRNA binding protein 2)
- ZFAND3 (zinc finger AN1-type containing 3)
- FAT1 (FAT atypical cadherin 1)
- KMT2E (lysine methyltransferase 2E (inactive))
- RUNX1 (RUNX family transcription factor 1)
- ASPH (aspartate beta-hydroxylase)
- IGF2 (insulin like growth factor 2)
- MDM2 (MDM2 proto-oncogene)
- MAML2 (mastermind like transcriptional coactivator 2)
- AKAP12 (A-kinase anchoring protein 12)
- KRT18 (keratin 18)
- DENND1A (DENN domain containing 1A)
- NKTR (natural killer cell triggering receptor)
- TCF12 (transcription factor 12)
- LOXL2 (lysyl oxidase like 2)
- SND1 (staphylococcal nuclease and tudor domain containing 1)
- FLNB (filamin B)
- BRWD3 (bromodomain and WD repeat domain containing 3)
- ARHGAP26 (Rho GTPase activating protein 26)
- ZBTB20 (zinc finger and BTB domain containing 20)
- MGAT5 (alpha-1,6-mannosylglycoprotein 6-beta-N-acetylglucosaminyltransferase)
- ITGA2 (integrin subunit alpha 2)
- REV3L (REV3 like, DNA directed polymerase zeta catalytic subunit)
- TOP1 (DNA topoisomerase I)
- SMYD3 (SET and MYND domain containing 3)
- DSPP (dentin sialophosphoprotein)
- LMO7 (LIM domain 7)
- EPS8 (EGFR pathway substrate 8, signaling adaptor)
- PRKG1 (protein kinase cGMP-dependent 1)
- BCL2L1 (BCL2 like 1)
- RTN4 (reticulon 4)
- RICTOR (RPTOR independent companion of MTOR complex 2)
- USP34 (ubiquitin specific peptidase 34)
- ENO1 (enolase 1)
- ZNF148 (zinc finger protein 148)
- RBM39 (RNA binding motif protein 39)
- MACF1 (microtubule actin crosslinking factor 1)
- COL6A3 (collagen type VI alpha 3 chain)
- PCGF5 (polycomb group ring finger 5)
- ZCCHC7 (zinc finger CCHC-type containing 7)
- EHBP1 (EH domain binding protein 1)
- ATRX (ATRX chromatin remodeler)
- PRRC2C (proline rich coiled-coil 2C)
- UBE2E2 (ubiquitin conjugating enzyme E2 E2)
- NALF1 (NALCN channel auxiliary factor 1)
- PABPC1 (poly(A) binding protein cytoplasmic 1)
- HELZ (helicase with zinc finger)
- SYT1 (synaptotagmin 1)
- FTH1 (ferritin heavy chain 1)
- SH3D19 (SH3 domain containing 19)
- TM9SF3 (transmembrane 9 superfamily member 3)
- PCBP2 (poly(rC) binding protein 2)
- DCBLD2 (discoidin, CUB and LCCL domain containing 2)
- DTNA (dystrobrevin alpha)
- CSNK1A1 (casein kinase 1 alpha 1)
- NAV2 (neuron navigator 2)
- KDM2A (lysine demethylase 2A)
- H1-0 (H1.0 linker histone)
- AFF1 (ALF transcription elongation factor 1)
- GBE1 (1,4-alpha-glucan branching enzyme 1)
- INHBA (inhibin subunit beta A)
- EXOC4 (exocyst complex component 4)
- DSCAM (DS cell adhesion molecule)
- TANC2 (tetratricopeptide repeat, ankyrin repeat and coiled-coil containing 2)
- NCEH1 (neutral cholesterol ester hydrolase 1)
- ALCAM (activated leukocyte cell adhesion molecule)
- PPFIBP1 (PPFIB scaffold protein 1)
- RPL23 (ribosomal protein L23)
- SAMD4A (sterile alpha motif domain containing 4A)
- TBC1D22A (TBC1 domain family member 22A)
- RPS25 (ribosomal protein S25)
- PSME4 (proteasome activator subunit 4)
- NAV1 (neuron navigator 1)
- RPL37 (ribosomal protein L37)
- ARID1B (AT-rich interaction domain 1B)
- HIVEP2 (HIVEP zinc finger 2)

Decreased expression (100):
- GAPDH (glyceraldehyde-3-phosphate dehydrogenase)
- VIM (vimentin)
- CD55 (CD55 molecule (Cromer blood group))
- HSPA5 (heat shock protein family A (Hsp70) member 5)
- CXCL8 (C-X-C motif chemokine ligand 8)
- HSP90B1 (heat shock protein 90 beta family member 1)
- LAMA4 (laminin subunit alpha 4)
- TPT1 (tumor protein, translationally-controlled 1)
- EGFR (epidermal growth factor receptor)
- RBPJ (recombination signal binding protein for immunoglobulin kappa J region)
- ERO1A (endoplasmic reticulum oxidoreductase 1 alpha)
- PDE10A (phosphodiesterase 10A)
- PDE4D (phosphodiesterase 4D)
- RPL15 (ribosomal protein L15)
- PITPNC1 (phosphatidylinositol transfer protein cytoplasmic 1)
- RPL19 (ribosomal protein L19)
- HNRNPA2B1 (heterogeneous nuclear ribonucleoprotein A2/B1)
- TXNRD1 (thioredoxin reductase 1)
- MCL1 (MCL1 apoptosis regulator, BCL2 family member)
- EIF4G3 (eukaryotic translation initiation factor 4 gamma 3)
- KTN1 (kinectin 1)
- ERC2 (ELKS/RAB6-interacting/CAST family member 2)
- ATF6 (activating transcription factor 6)
- SLTM (SAFB like transcription modulator)
- CDH13 (cadherin 13)
- ERRFI1 (ERBB receptor feedback inhibitor 1)
- ELL2 (elongation factor for RNA polymerase II 2)
- P4HB (prolyl 4-hydroxylase subunit beta)
- EIF1 (eukaryotic translation initiation factor 1)
- HERC4 (HECT and RLD domain containing E3 ubiquitin protein ligase 4)
- CCNI (cyclin I)
- NF1 (neurofibromin 1)
- FAM13A (family with sequence similarity 13 member A)
- CADM2 (cell adhesion molecule 2)
- FNDC3A (fibronectin type III domain containing 3A)
- SMC5 (structural maintenance of chromosomes 5)
- RPS8 (ribosomal protein S8)
- PKM (pyruvate kinase M1/2)
- GSK3B (glycogen synthase kinase 3 beta)
- SEC31A (SEC31 homolog A, COPII component)
- HNRNPC (heterogeneous nuclear ribonucleoprotein C)
- ZNF608 (zinc finger protein 608)
- FN1 (fibronectin 1)
- GPRC5A (G protein-coupled receptor class C group 5 member A)
- ARRDC3 (arrestin domain containing 3)
- ARID2 (AT-rich interaction domain 2)
- PRELID2 (PRELI domain containing 2)
- ITGB1 (integrin subunit beta 1)
- SPTBN1 (spectrin beta, non-erythrocytic 1)
- SEMA3D (semaphorin 3D)
- POTEF (POTE ankyrin domain family member F)
- EXT1 (exostosin glycosyltransferase 1)
- AGAP1 (ArfGAP with GTPase domain, ankyrin repeat and PH domain 1)
- PEG10 (paternally expressed 10)
- MAML3 (mastermind like transcriptional coactivator 3)
- CEP170 (centrosomal protein 170)
- ATP11A (ATPase phospholipid transporting 11A)
- ZSWIM6 (zinc finger SWIM-type containing 6)
- RSF1 (remodeling and spacing factor 1)
- HSPA9 (heat shock protein family A (Hsp70) member 9)
- PDLIM5 (PDZ and LIM domain 5)
- ANXA2 (annexin A2)
- RPL11 (ribosomal protein L11)
- TMEM165 (transmembrane protein 165)
- RABGEF1 (RAB guanine nucleotide exchange factor 1)
- PHLDA1 (pleckstrin homology like domain family A member 1)
- SRRM2 (serine/arginine repetitive matrix 2)
- RORA (RAR related orphan receptor A)
- MED13L (mediator complex subunit 13L)
- PTMA (prothymosin alpha)
- OGA (O-GlcNAcase)
- PTPN12 (protein tyrosine phosphatase non-receptor type 12)
- WSB1 (WD repeat and SOCS box containing 1)
- PIBF1 (progesterone immunomodulatory binding factor 1)
- MAP4 (microtubule associated protein 4)
- PDE3A (phosphodiesterase 3A)
- MAP1B (microtubule associated protein 1B)
- TAF1B (TATA-box binding protein associated factor, RNA polymerase I subunit B)
- RPS6 (ribosomal protein S6)
- RPL34 (ribosomal protein L34)
- ATP2B1 (ATPase plasma membrane Ca2+ transporting 1)
- ANKRD12 (ankyrin repeat domain 12)
- SEPTIN9 (septin 9)
- KDM4C (lysine demethylase 4C)
- GREM1 (gremlin 1, DAN family BMP antagonist)
- PGK1 (phosphoglycerate kinase 1)
- LRBA (LPS responsive beige-like anchor protein)
- ARIH1 (ariadne RBR E3 ubiquitin protein ligase 1)
- LTBP1 (latent transforming growth factor beta binding protein 1)
- NDRG1 (N-myc downstream regulated 1)
- TUT7 (terminal uridylyl transferase 7)
- NRXN3 (neurexin 3)
- RPLP1 (ribosomal protein lateral stalk subunit P1)
- ANKRD17 (ankyrin repeat domain 17)
- IGFBP3 (insulin like growth factor binding protein 3)
- JARID2 (jumonji and AT-rich interaction domain containing 2)
- DPP10 (dipeptidyl peptidase like 10)
- VMP1 (vacuole membrane protein 1)
- RPS12 (ribosomal protein S12)
- INTS6 (integrator complex subunit 6)
